Gene list: Carbidopa (monohydrate)_SW 1088
Species: Homo sapiens
Database: Harmonizome dataset Tahoe Therapeutics Tahoe 100M Perturbation Atlas
Description: Carbidopa (monohydrate) perturbation in SW 1088 cell line (Tahoe Therapeutics)
Set type: drug perturbation
Association: gene-drug perturbation associations by differential expression of gene following drug perturbation
Measurement: gene expression by RNA-seq

Increased expression (100):
IL6, FNDC3B, FRMD6, SCAF11, RSF1, CYLD, LUC7L2, GBE1, DDX1, DCBLD2, CDC73, FOSL1, BAZ2A, NPEPPS, ATRX, YWHAQ, PDE10A, SLC4A7, MPZL1, MYLK, MBNL1, PPFIBP1, PARD3, FNDC3A, TFPI,
ALG9, ARHGAP32, AKAP12, MORC3, NEMF, PTBP2, PTPN14, HIF1A, SOCS5, LRCH1, MEF2A, SMARCC1, CCDC14, LNPEP, FAM13A, BBX, SYNJ2, TOP1, BIRC6, N4BP1, UBA6, BBS9, NF1, NAV2, SEL1L,
TEAD1, ZDHHC17, UBR2, PHC2, SNX13, RAP1B, BIRC3, WDR41, EXOC1, RPS17, SKAP2, NBAS, ELL2, USP25, PTK2, NDRG1, BTBD9, NCOA3, MAPK1IP1L, COG5, EPAS1, WDFY2, KDM6A, NCOR1, GPCPD1,
ROCK1, PATJ, HERC3, FBXL5, SFXN1, ABLIM3, UST, SEC24B, UGP2, PDXDC1, SPPL3, PHF14, NKTR, ESYT2, PLEKHA2, CUL3, CNOT1, SRGAP1, RNF19A, BLTP1, TANK, WDPCP, MED6, GMDS, IQGAP1

Decreased expression (100):
- HSP90B1 (heat shock protein 90 beta family member 1)
- VIM (vimentin)
- HSPA5 (heat shock protein family A (Hsp70) member 5)
- TMSB10 (thymosin beta 10)
- IGFBP3 (insulin like growth factor binding protein 3)
- MT2A (metallothionein 2A)
- GAPDH (glyceraldehyde-3-phosphate dehydrogenase)
- COL6A3 (collagen type VI alpha 3 chain)
- SPARC (secreted protein acidic and cysteine rich)
- CALU (calumenin)
- CANX (calnexin)
- FN1 (fibronectin 1)
- ENO1 (enolase 1)
- HLA-B (major histocompatibility complex, class I, B)
- HDLBP (high density lipoprotein binding protein)
- LOX (lysyl oxidase)
- PTMA (prothymosin alpha)
- HLA-C (major histocompatibility complex, class I, C)
- FTL (ferritin light chain)
- COL1A1 (collagen type I alpha 1 chain)
- P4HA2 (prolyl 4-hydroxylase subunit alpha 2)
- B2M (beta-2-microglobulin)
- TMEM158 (transmembrane protein 158)
- TGFBI (transforming growth factor beta induced)
- S100A10 (S100 calcium binding protein A10)
- LMAN1 (lectin, mannose binding 1)
- SEC24D (SEC24 homolog D, COPII component)
- LDHA (lactate dehydrogenase A)
- SERPINE1 (serpin family E member 1)
- COL6A2 (collagen type VI alpha 2 chain)
- FTH1 (ferritin heavy chain 1)
- GFPT1 (glutamine--fructose-6-phosphate transaminase 1)
- ABL2 (ABL proto-oncogene 2, non-receptor tyrosine kinase)
- LOC112694756 (uncharaterized LOC112694756)
- PDIA3 (protein disulfide isomerase family A member 3)
- SERPINE2 (serpin family E member 2)
- EIF1 (eukaryotic translation initiation factor 1)
- POTEF (POTE ankyrin domain family member F)
- TOP2A (DNA topoisomerase II alpha)
- F3 (coagulation factor III, tissue factor)
- CAVIN1 (caveolae associated protein 1)
- ARL6IP1 (ARL6 interacting reticulophagy regulator 1)
- TPM4 (tropomyosin 4)
- GNAS (GNAS complex locus)
- DDIT4 (DNA damage inducible transcript 4)
- VCL (vinculin)
- HLA-A (major histocompatibility complex, class I, A)
- RABGEF1 (RAB guanine nucleotide exchange factor 1)
- SDC4 (syndecan 4)
- PRRC1 (proline rich coiled-coil 1)
- UBC (ubiquitin C)
- ANXA2 (annexin A2)
- WSB1 (WD repeat and SOCS box containing 1)
- PRSS23 (serine protease 23)
- TIMP3 (TIMP metallopeptidase inhibitor 3)
- ANKHD1 (ankyrin repeat and KH domain containing 1)
- CLIC4 (CLIC family member 4)
- ITGB1 (integrin subunit beta 1)
- SPTBN1 (spectrin beta, non-erythrocytic 1)
- HMGA2 (high mobility group AT-hook 2)
- RPL34 (ribosomal protein L34)
- CDH13 (cadherin 13)
- ERO1A (endoplasmic reticulum oxidoreductase 1 alpha)
- ZSWIM6 (zinc finger SWIM-type containing 6)
- ARF1 (ARF GTPase 1)
- RRBP1 (ribosome binding protein 1)
- LIMS1 (LIM zinc finger domain containing 1)
- AHNAK (AHNAK nucleoprotein)
- TM4SF1 (transmembrane 4 L six family member 1)
- ITGA5 (integrin subunit alpha 5)
- COL1A2 (collagen type I alpha 2 chain)
- CYP1B1 (cytochrome P450 family 1 subfamily B member 1)
- TPT1 (tumor protein, translationally-controlled 1)
- RLF (RLF zinc finger)
- SLC16A1 (solute carrier family 16 member 1)
- RND3 (Rho family GTPase 3)
- MARCKS (myristoylated alanine rich protein kinase C substrate)
- EXT1 (exostosin glycosyltransferase 1)
- RAB1A (RAB1A, member RAS oncogene family)
- H3-3B (H3.3 histone B)
- MORF4L2 (mortality factor 4 like 2)
- LGALS1 (galectin 1)
- MAP1B (microtubule associated protein 1B)
- HM13 (histocompatibility minor 13)
- DKK3 (dickkopf Wnt signaling pathway inhibitor 3)
- GARS1 (glycyl-tRNA synthetase 1)
- SFTPA2 (surfactant protein A2)
- HMGB2 (high mobility group box 2)
- IGFBP7 (insulin like growth factor binding protein 7)
- HBP1 (HMG-box transcription factor 1)
- AKAP13 (A-kinase anchoring protein 13)
- SQSTM1 (sequestosome 1)
- HSP90AB1 (heat shock protein 90 alpha family class B member 1)
- PTGES2 (prostaglandin E synthase 2)
- COL6A1 (collagen type VI alpha 1 chain)
- TPM2 (tropomyosin 2)
- TMEM165 (transmembrane protein 165)
- FUS (FUS DNA/RNA binding protein)
- GPBP1 (GC-rich promoter binding protein 1)
- WTAP (WT1 associated protein)
